Gene list: CELSR2 knockdown 96h A375
Species: Homo sapiens
Database: Enrichr library L1000 Kinase and GPCR Perturbations
Set type: genes differentially expressed after knockdown, knockout, mutation or overexpression of the named gene
Resource: https://clue.io/

Up-regulated or higher (300):
TECPR2, GABRR2, ADAM18, POM121L2, SPG21, CFAP43, ZNF446, KCNQ4, MTMR7, FOXN3-AS2, ZNF197, HEXA-AS1, OR2B6, PFN2, RPL39L, HCG26, OR2B2, PRO2964, RARS2, NPY2R, SSBP1, TAS2R16, GTF2F1, RGS14, PABPC4,
URB1, NCDN, GABRB2, CCL1, STAC, STK25, MAP3K20, COLQ, VPS13C, ESPN, ZXDB, KRTAP2-4, KLHL27, FUT9, HR44, KCND1, CTNNA1, GAD2, MTSS1, IRX4, GMIP, LOC647070, TCHH, CPLANE2, GPN2,
SPEF1, IFNA21, DNAH3, GGTLC2, NDOR1, CALD1, GGA1, KRT12, KCNV2, AICDA, RAP1GDS1, GP5, AOC2, LLGL1, PIWIL2, IFNA6, LDHAL6B, LOC51145, MAGIX, MCF2L2, LRRC3, PURG, IFNA2, LRRC14, MMP11,
ADAM30, UTP18, FAABTP, PRR3, CLDN11, LOC100505870, TMEM209, TBXA2R, TCL1B, ANGPTL8, CSF2RA, TXNDC15, DARS1, LSM7, EIF3E, OR12D3, PPBPP2, DMP1, TPTE, EFCAB6, MTRF1L, DHRS7, TMOD2, ZER1, DRC4,
NOL10, DCAKD, GUCY1A2, LIAS, TNPO3, MCF2, PNLIP, KIR2DL4, ITGB1, PKD2L2, DTNA, NPDC1, DYNC2I1, THPO, TTLL5, FUBP3, ZNF391, EDA2R, WBP4, MZB1, BTRC, UNC5C, ANKRD7, ZSWIM1, DENR,
SLC5A5, CCL13, IVD, C22orf31, MAGEB3, TRIM5, ARHGEF4, RPL23AP53, PF4V1, LINC00837, COA7, INTS9, MSN, OR1G1, ADAM10, IDUA, SNX1, MIR622, TTYH1, FBLN2, PCDHA5, PRPS1L1, KCNJ5, SNRNP70, MTHFSD,
GCM2, ARGLU1, TAS2R3, VPS53, MAP4, KSR1, ATXN2, SDCBP, GARNL3, PPP4R4, KRT33B, GID4, AGGF1, DMRT1, F2RL2, BNIP1, PALLD, C22orf46P, DOT1L, USP29, TP53AIP1, KNL1, LOC100131298, ITGA8, OPRM1,
SLC9A5, ENTREP2, QPCTL, CRKL, GVINP1, HLCS, TASL, RPL23AP7, GALE, TNFSF4, KCNE1, LRRC37A4P, OR2J3, KIR3DS1, CCPG1, SQSTM1, DNAH9, CLDN15, EDDM3A, SLC25A31, SLC4A10, TBX1, SCMH1, NCR1, OR7E87P,
MAP7D1, CCDC144A, PCDH11X, ZIC4, APC2, LDLR, EAPP, DALRD3, RAB9BP1, ARHGEF10, TEX41, HECA, PPFIA2, C16orf95, NUBPL, HTR1A, DELE1, RFX3, ADRB1, DNAH2, EIF4E2, SCIN, GPR37L1, CCDC86, RAD21L1,
SLC5A4, ASAP1-IT1, MEF2D, ULK4, TMEM144, CEND1, OR3A1, MRPS10, CACNG2, DNAAF8, PHF3, LILRA1, EPB41, LOC100507164, SH2B1, LOC100272228, LINC00574, MEAK7, ART1, CELF1, GPR85, TRPC5, ADCYAP1R1, CDSN, NAG18,
MYBBP1A, PHACTR4, LOC80054, NME6, OR7C1, KIF26B, XYLB, ERCC1, TCL1A, PIAS2, SP4, BIRC3, SCARB1, NPHP1, ANGEL1, HOXB3, RIN3, RPS24, GNG12, HRC, PAIP2B, PRMT2IP, LAS1L, DYNC1I2, MC2R,
RFPL1, MAPK4, DNAJB6, PIP5K1B, PHKG1, NLE1, VEZT, PRM1, ADAMTS20, RRH, FN3K, ZNF33B, LRCH1, ALPP, RXFP3, ACOXL, WDR41, APOL5, NTNG1, GPR31, PPP1R3D, ZNF674, TTC22, ETF1, SLC4A5

Down-regulated or lower (300):
ABCD1, MAPRE3, FLT3LG, NISCH, CORO2A, C11orf58, MYH15, MTNAP1, CDH20, PTPRN, RPRM, NUP88, MAP3K9, BPY2, OSBPL10, KIR2DS3, GNRH1, TIMM10B, S100A13, NOL4, PIK3R3, LINC02249, NUP210, EPB41L4A-DT, CDK2,
PCYOX1, MNAT1, HLA-DQB1, ACTR1B, DYRK2, H2AC14, ANP32CP, LIMK1, LRP10, AAK1, NFATC2IP, UNC13A, TUBB7P, TRDMT1, TCAF1, RAB3A, ZNF671, CNOT1, PCNA, CORT, DBP, TSPOAP1, USP19, CCZ1, HTR1D,
RIMS1, CBX2, OAS1, SRPRA, PIK3R4, CNBP, ABCC8, ARPC5L, S1PR2, CLEC1A, EHD1, PHKA2, RPA2, CERT1, TRAFD1, WHR1, ANK1, CTPS2, NDUFAF5, CYCS, KIF1A, FOXH1, NKRF, ZBTB14, SCN3B,
RAB2A, TP53BP2, FKBP15, SH3BP1, RBM15, DNAJC22, SUOX, CYB561, MARK2, TUBA8, TOP3A, FGF23, KIFC1, KCNH1, PNLIPRP1, SRR, CYP17A1, UCP3, PLXNA1, KIF22, THOP1, OR1A1, SLC38A2, STX2, ZZZ3,
KIAA0408, SIPA1, ARNT, SLC22A6, MYBPH, GLE1, COL13A1, PYCR3, CPEB3, ABCC6, ALG12, BRINP2, CABP1, GET3, HPD, GFOD2, SRD5A1, P2RY6, PROC, GNB5, CHRNB3, CXCR6, SNCG, MLF2, CDH10,
DDX28, SH3GL1, MCM10, POLR2K, FNBP4, CBLN1, VPS4A, TSPAN4, FLOT2, PRSS22, TADA2A, N4BP2L1, PTDSS1, ICAM5, ELP6, IHH, CATSPERZ, SEC31B, CPS1-IT1, RGS6, RHO, CSHL1, CENPC, KLHL20, CSH1,
FANCA, LPIN2, GNAS, ZNF639, URB2, TRIM3, LZTS3, GNAO1, ZC3HAV1, FOXJ3, CWF19L1, RPS6KA1, LIN37, HTR6, MYO19, GPR171, CRCP, GRK2, RND3, PELP1, SUZ12, STK38L, DDX23, TBC1D15, ENG,
ANKRD49, NUCB2, MSX2, PTPN12, DCXR, ZDHHC18, MADD, HADHA, EMP2, FOXL1, MYO7A, SLC19A3, GGCX, ASTE1, FBXL14, TBX6, DNAJA1, TEX13A, MCM6, SLC25A44, SLC12A3, SFMBT1, ZNF34, UBXN4, KRT85,
NEUROD6, RBM15B, SEPTIN7, SUMO2, OTULINL, FRMD8, ING4, CCDC59, KLRD1, PUS3, FOXN2, STUB1, FOXRED2, LOC100507284, BTN1A1, HSPA14, STAG1, DOLPP1, SLC24A1, BMP15, RPL21, MFSD11, CYP21A2, RALB, SYP,
CDK5R2, SMC2, SKP2, HBP1, POLR3F, ATF7IP, LAG3, FMO6P, CMA1, HTR4, RWDD2B, MYL10, CIDEA, CRADD, NCOA2, COX10, NUP85, CNGA3, FAM163A, DRP2, PRR14, CYP2B6, LILRB5, HMGN2, TFPI,
GH2, PDHX, NCR3, H4C6, HAAO, TMEM242, C8A, MLYCD, SNRNP27, WNT11, CD160, POLE, TES, MAP3K13, ZNF16, AKAP6, FAM13B, IP6K1, MBD2, ITGAE, LIM2, ACTL6B, ALOX12, CLEC2D, FAM168A,
ILKAP, EPM2A, GLG1, BIRC5, PLA2G3, DNM1L, POLR3E, TP53TG5, HIF1A, RAB3IL1, SPRYD7, GFM1, ACSL6, NR3C1, INTS5, CYP4A11, PEX1, ATF2, PCDHGA11, SPTB, LTBP2, EPB41L1, S100A5, TXNDC9, NEMP1
